Organism: Homo sapiens
Source: CM4AI KOLF21J CRISPRi Gene Perturbation Atlas, Harmonizome

Up-regulated genes (206):
ALG2, PDCD4, CTSS, GABBR1, PLGLB1, KRTAP10-2, PPP1R1A, TMEM52B, EXOC3L1, LACTB2, ADAMTSL5, ZBTB42, ANKH, KCNG2, TAL2, COL9A2, PRM1, ARL17A, DLX3, BHLHA9, TMEM106C, SH2D6, TRAF3IP3, TPBGL, INO80D,
SASH3, TLCD3A, GTF3C3, GJC1, NGB, HRH4, ZNF480, GCM2, SAMM50, CITED4, COL19A1, NPY1R, NIPAL3, SERPINF2, PLXDC2, ERN2, SPATA9, AIPL1, NPIPB9, UPB1, SNAI2, NSMCE3, ILDR2, CRTAC1, RNASE9,
CNGB1, PTGS1, BDKRB2, ZAP70, C22orf31, NCKIPSD, CFAP299, REEP4, KLHL31, OTUD6B, GPR171, CLEC14A, WFDC5, ANGPTL5, METTL13, LINC02798, HRH1, IFIT2, LMOD2, IRX1, LOC107986837, LYZL6, SMIM11, BGN, SLC24A5,
LIPF, SMIM22, CYP27C1, SPATA16, ZNF843, PPP1R3A, PRG4, PMP2, EMP1, SCRG1, ADCY4, CHST5, HCK, CDH19, PSD2, TNR, SERPINB8, CLIC2, ZBED6, PRDM6, ADTRP, LYG2, PTPN7, LSMEM1, KPNA6,
PRR4, H2AC1, JCHAIN, IL1R1, SLC2A7, SLC22A16, UBE2U, FITM1, KCNH3, CSPG4, IGSF10, PCSK1, EFCC1, COL6A6, NEURL1, SLC25A52, FBXO40, HOXC5, SPTAN1, ARL6IP5, ZNF660-ZNF197, PIWIL3, ZBTB26, RSRC2, DENND6B,
DDX4, NPIPA9, SV2C, MECOM, EPHB3, IL2RB, TMEM132D, TRIM6, ZNF772, DRC5, TLR5, ARRDC4, SEC14L6, STX18, RFPL3, SCG2, PELI2, B3GNT9, MEOX1, SERPINB2, HPR, DIPK1C, NPIPA5, DGCR6, NPSR1,
RGS11, SHOX, CASR, ZNF519, OAZ2, LCN12, FOXP2, ERCC5, MSANTD1, RSPH10B2, SPDYC, ACOXL, MYL10, CCL3L3, TVP23A, TKTL2, LITAFD, HSD17B13, GNGT2, SH3TC1, FHOD3, SLC7A5, TEX29, RAET1G, LOC124903372,
AWAT1, CCDC89, ZMYND10, RHOXF2, PPP1R3G, MMP12, TMEM200A, HBA2, CAV1, SLC47A2, ZNF831, GPR75, CCL25, GZMM, LDHC, SAXO5, DPPA3, ABCA9, TESMIN, BIN2, BCHE, OR2A5, ZIC1, SDSL, C19orf38,
SPHKAP, ERC2, ERAP2, PKIA, HCLS1, PRH1-TAS2R14

Silenced gene: CYB5D1
